Organism: Homo sapiens
Source: Enrichr library Diabetes Perturbations GEO 2022
Set type: genes differentially expressed in disease samples or models against controls
Resource: https://appyters.maayanlab.cloud/#/Gene_Expression_T2D_Signatures

Up-regulated or higher (170):
AADAC, ABCG8, ADORA2B, ALDOC, ANKRD33, APOA4, APOB, APOC2, ARMCX6, ASB17, AURKC, B3GNT3, C1QL1, CCDC154, CCDC38, CCL7, CD160, CDHR5, CDSN, CEACAM19, CFHR2, CHRDL2, CHST9, CKAP2, CLDN2,
CLDN3, CLGN, CPLX1, CPN1, CRYAB, CYP17A1, DAZL, DERL3, DIRAS2, DISP2, DMC1, DMGDH, DNAJB13, DPYS, DSC2, ELAVL4, ELOVL2, ENKUR, ESCO2, EXOSC6, FABP1, FABP2, FGA, FGB, FOXN1,
FRMPD3, GC, GDPD3, GLIS1, GLTPD2, GRID2IP, GSTM3, GUCY2C, HAMP, HAO1, HS6ST2, HSPA1A, HSPA1B, HSPH1, HYI, IGDCC3, IL22RA2, INSC, IYD, KCNIP1, LANCL3, LBX2, LHX2, LRRC19, MCTP2,
MEIOC, MFSD6L, MGAM, MIA, MKX, MSMP, NIPAL2, NPM2, NR1I2, NR4A3, NRG3, NTS, NUTM1, OCLN, OPRL1, OTC, OTOG, OTX1, OXT, P4HA3, PCDH9, PGAM5, PIGR, PKLR, PLEKHA7,
PPIL6, PPP2R2B, PROC, PRR32, PRRT4, PRSS12, PSD2, PSMB11, PZP, RAB11FIP4, RAB17, RBP7, RD3, RGN, RIMKLA, RIPK4, RIT2, RNF150, RPS12, RWDD2A, S100A14, S100A9, SAA1, SAMD3, SERPINA6,
SERPINE1, SH3GL2, SHISA9, SKA1, SLC10A6, SLC18A1, SLC22A1, SLC22A12, SLC25A31, SLC26A7, SLC2A2, SLC30A8, SLC9B1, SLPI, SMIM10L2A, SP7, SPAG5, SPATA31F3, SPHK1, SPHKAP, SPP2, SRPX2, SRSF12, SULT6B1, TBX22,
TEX15, TICRR, TM4SF4, TMPRSS4, TRANK1, TRPM5, TTC16, TUSC3, UBXN11, UCP2, UGT1A1, UGT1A5, UGT1A9, UGT2A3, UROC1, USH1G, VAX2, WNT8A, ZC2HC1C, ZFP82

Down-regulated or lower (206):
ACR, ACTC1, ADPRHL1, AGBL2, AIFM3, AJAP1, AMPD1, ANKRD2, APC2, APLN, APOBEC2, ARHGAP40, ARHGEF19, ARMCX4, ASPG, BAHCC1, BBC3, BLK, BMPR1B, BRSK1, BRSK2, BSPRY, C1QTNF7, CACNA1H, CACNA1S,
CALML4, CASQ1, CCDC92B, CD164L2, CD22, CD300C, CD5, CDHR4, CERS1, CFAP161, CIMAP1A, CITED1, CKM, CKMT2, CLDN19, CLIP4, COL25A1, COL6A5, CRHR2, CTLA4, CYB5R2, CYP1A1, DCDC2C, DDIT4L, DDR1,
DHRS7C, DNAH10, DUSP15, EFCAB12, ELOVL3, EN2, EYA4, FAM131C, FASN, FBXL22, FCER1A, FLG, FNDC5, FOXO6, FRMPD1, FSD2, GCOM1, GDF6, GIPC3, GLDN, GNG8, GPR171, GPR20, GPR37L1, GRHL3,
HAPLN3, HAPLN4, HEPHL1, HHATL, HOXB9, HRC, HYDIN, IFNLR1, INHA, IP6K3, ISYNA1, ITGB1BP2, JSRP1, KCNG4, KCNIP2, KCNIP4, KRT36, KY, LAMA3, LAX1, LMOD2, LMOD3, LOXL1, LRFN2, LRRC23,
LRRC30, LRRC3B, LRRC55, LRRN2, LRRN3, METTL21C, MFAP4, MYADML2, MYBPC1, MYH1, MYH2, MYL2, MYLK2, MYO7B, MYOT, MYOZ1, MYPN, NCAN, NHERF4, NKG7, NLRP2, NPB, NTSR2, NXNL1, OBSCN,
PABPN1L, PAPLN, PCDHB12, PCDHGA3, PCLO, PHOX2A, PIANP, PLA2G2E, PLA2G4E, PNMA5, PODNL1, PRSS35, PTCH2, PTCRA, PTPRN2, PXT1, PYGM, RAB19, RAET1E, RASAL3, RASL10A, RAX, REEP2, RNASE10, RPS13,
RSPO4, RTN4RL2, RYR1, SCN4A, SCN4B, SCNN1G, SEMA6C, SERP2, SEZ6, SHD, SHISA6, SLC16A8, SLC25A34, SLC29A4, SLC2A13, SLC35F4, SLC41A3, SLC7A10, SLITRK6, SMCO1, SMIM17, SMTNL1, SRY, STKLD1, STMN3,
STON2, SYPL2, TBC1D10C, TBC1D21, TCAP, TEKT1, TEX11, TLR9, TM4SF20, TMC5, TMEM233, TMOD4, TNFSF8, TNNC2, TNNI1, TOX3, TPH1, TPSB2, TRIM5, TRIM54, TRPM3, TTN, TUBB1, TULP2, VIL1,
VIPR2, WFIKKN2, XCL1, XIRP1, ZBED6, ZXDA

Gene set: GSE138782 PGAM5-Knockout Mm BAT
Study: GSE138782
